Organism: Homo sapiens
Source: BioGRID ORCS
Library: Toronto Knockout version 3 (TKOv3) (CRISPRn, knockout, Cas9)
Format: Pool, positive selection
Genes scored: 17313
Analysis: Quantitative genetic interaction (qGI) method (Chan, 2022)
Hit criterion: Score.1 (Differential score) > 0.0 AND Score.2 (FDR) < 0.1
Study: Chan K (2022), PMID 36597481

Hits (4):
- TMEM200B (transmembrane protein 200B): Differential score 11.4
- ACE2 (angiotensin converting enzyme 2): Differential score 10.6
- OSGEP (O-sialoglycoprotein endopeptidase): Differential score 7.11
- NF1 (neurofibromin 1): Differential score 4.7

Screen: Increased resistance to virus in UM-UC-4, Virus: SARS-CoV-2/SB3-TYAGNC 0.001 MOI
A genome-wide CRISPR screen was carried out to select for host factors required for SARS-CoV-2 cytotoxicity. Positive hits were identified using a modified quantitative genetic interaction (qGI) scoring method.  None of the identified gene hits selected by SARS-CoV-2 exposure were identified as essential fitness genes in the accompanying cell-essential CRISPR screen in the same cell line. (Virus exposure for 28 days at MOI = 0.001.)
Cells: UM-UC-4 (Bladder Carcinoma)
Setup: Virus Exposure, 28 Days, Virus: SARS-CoV-2/SB3-TYAGNC 0.001 MOI
Phenotype: response to virus
